Gene set: CPC003 HA1E 24H-nsc 3852-10.0
Species: Homo sapiens
Database: Enrichr library LINCS L1000 Chem Pert
Set type: genes differentially expressed after treatment with a drug or compound
Resource: https://clue.io/

Up-regulated or higher (179):
HUS1 PUDP ADRA2C ARHGEF3 GYS1 NR0B2 EPS8 LSM14A DDX31 ITGA2B ITCH INVS NR0B1 BDH2 DKFZP434A062 EPS15 EHD2 NR2F6 BMP3 SOS2 TCP11L1 PMP22 CAPG HUNK HIGD2A
ALDH3A1 OSBPL7 LOC644450 UBQLN2 LOC145678 DTNB F13B CHAF1A ARPC2 ENTREP3 P4HA2 HDAC6 EP300 HADHA APOO CACNA1G KAZALD1 JAKMIP2 PMPCA ANKRD12 TLL2 LOXL1 IGHM NPRL3 FOSL2
MAP3K3 ABCA3 NPAS1 PCM1 ALMS1 ATP5F1D BSPRY ATP6V0E1 ODR4 IMPG1 NTRK2 HIGD1B KBTBD2 HSPG2 TFPI PRAMEF11 ENDOU ERLIN1 CA4 RNF19B CTBP1 DICER1 CD81 CACNA1B TBC1D9
HDGFL3 UBE2C GAPDH ADCYAP1 CGGBP1 WASHC3 PKP3 ADRA1A INO80B HOXB8 CD93 GSC2 LAP3 NPBWR2 KLHL26 GFAP TBC1D1 SPICE1 LOX CLN3 ITGB3 EDEM3 EPHA3 CRKL DNAI2
MPIG6B NREP CCDC51 FAM234B MACF1 MBNL1 BIK VWA7 FOXC2 ACAN HNF4G ANXA4 SMC1A IRS4 ANP32A PLS1 DDT HEMK1 MIS18A HINT1 LAMP2 HLA-C HLF IDUA HSPH1
THAP1 BZW1 APOE CASP1 FSCN1 RARB ESR1 DDX28 CNTNAP2 COL1A1 CCDC144A CRELD2 TAPBPL SLC19A4P TAF1A A4GALT ACTL7A NABP1 DPM2 ALOX5AP RER1 CCND2 TFF1 DGAT1 CYP46A1
NRIP3 DYNC1LI2 CBX3 RAD50 SIGLEC8 SYNRG PNMA2 CALM3 TMEM258 MLNR ST3GAL6 E2F2 PMAIP1 BRD3OS AP2S1 ASPN PNLIPRP2 GRIK1 NRF1 CFH ITSN1 IL16 APEH MARS1 PLPBP
CCL25 AGO2 OXSR1 DVL1

Down-regulated or lower (177):
EEF1D, COCH, NOTCH2, DHX34, FTSJ1, CYB5R4, C2, BID, PTPN1, GNAO1, TOR1A, CPS1, CRYBB1, TMED10, COPB2, PECR, NIBAN1, NUP133, FOXG1, BCLAF1, ZMYM2, BLOC1S1, EMC9, EVA1B, FOXJ1,
H2BC8, ELF4, POU2F2, AJAP1, PXN, CARD10, IHH, CD47, CDC16, ABCG1, CD7, TIMELESS, ALDH6A1, MAMLD1, ARF1, MINDY2, CNTNAP1, STAT5B, SRC, ABHD5, DAXX, ERBB2, B4GALT3, RAB4A, SLC75A1,
MAPKAPK2, LSR, SLC25A46, CMAHP, LINC01565, CAND2, ABHD3, ACKR4, GET1, CLDN18, FXR2, CTDSP1, PIGB, OXCT1, DLG1, CSGALNACT2, ADCY2, TRIM2, GZMK, GALR3, BABAM2, APBA3, ANKRD49, DPT, ATF7IP,
CAPRIN2, GUSBP11, ELAVL1, FGFR1, CACNA1I, CEP135, FXR1, CHRNA4, EYA2, BAIAP3, CHUK, CCKAR, DTNB, SLITRK2, NT5DC2, RAB27A, DCK, CD36, CD82, DNAJC22, GGA1, EPRS1, CDKN2D, AGXT, FLAD1,
KRT31, CYP2D6, TMEM109, EGFR, DDR1, NFATC4, BTN3A1, CD84, THAP11, PUM2, MAPKBP1, ASB1, GABPB1-IT1, TBC1D31, CDC14A, CHL1, DAB2, COL4A3, REEP4, ADGRB3, ALDH18A1, PAICS, RADX, KDSR, ACSBG1,
ADI1, CIZ1, ARMH3, BCAT1, CDC25A, HS2ST1, FLJ11292, TIAM1, COL4A1, NET1, BRD4, FCER2, ADCY3, ESRRA, CPSF7, ANGEL1, AKT1, CTNNA1, CHRNE, ATP7A, CDC20, CHST7, CHKA, CALD1, ARPP19,
PRKACA, DOCK6, CTDP1, DHRS7B, AFM, CSPG4, NOS2, FLJ20712, FERMT2, PIK3R4, CEBPB, DRG1, AMH, KIFBP, CD27, POP4, CD40, MIR9-1HG, ANGEL2, ATP6V0A2, CYP1A1, GAB2, FDPS, ALDH3B1, CCT7,
GUK1, CAP2
